Organism: Homo sapiens
Source: Enrichr library LINCS L1000 Chem Pert
Set type: genes differentially expressed after treatment with a drug or compound
Resource: https://clue.io/

Up-regulated or higher (79):
- RCBTB2 (RCC1 and BTB domain containing protein 2)
- PTPN6 (protein tyrosine phosphatase non-receptor type 6)
- COL8A2 (collagen type VIII alpha 2 chain)
- FOLR1 (folate receptor alpha)
- PYCARD (PYD and CARD domain containing)
- CFB (complement factor B)
- AEBP1 (AE binding protein 1)
- H1-2 (H1.2 linker histone, cluster member)
- CLIC5 (CLIC family member 5)
- ZNF586 (zinc finger protein 586)
- CXCL13 (C-X-C motif chemokine ligand 13)
- ITPR1 (inositol 1,4,5-trisphosphate receptor type 1)
- GSTA1 (glutathione S-transferase alpha 1)
- CD52 (CD52 molecule)
- SHTN1 (shootin 1)
- TOM1L1 (target of myb1 like 1 membrane trafficking protein)
- SMYD3 (SET and MYND domain containing 3)
- KDM5D (lysine demethylase 5D)
- DDX3Y (DEAD-box helicase 3 Y-linked)
- ZNF91 (zinc finger protein 91)
- TMEM158 (transmembrane protein 158)
- PRAME (PRAME nuclear receptor transcriptional regulator)
- ALCAM (activated leukocyte cell adhesion molecule)
- RABAC1 (Rab acceptor 1)
- SKAP2 (src kinase associated phosphoprotein 2)
- MYO1B (myosin IB)
- HLA-DMB (major histocompatibility complex, class II, DM beta)
- DPYSL3 (dihydropyrimidinase like 3)
- TNNT1 (troponin T1, slow skeletal type)
- PHKA1 (phosphorylase kinase regulatory subunit alpha 1)
- TGM2 (transglutaminase 2)
- TSPAN7 (tetraspanin 7)
- SERPING1 (serpin family G member 1)
- RARRES2 (retinoic acid receptor responder 2)
- RPS4Y1 (ribosomal protein S4 Y-linked 1)
- PRDX3 (peroxiredoxin 3)
- LTB (lymphotoxin beta)
- PGGHG (protein-glucosylgalactosylhydroxylysine glucosidase)
- HSD17B4 (hydroxysteroid 17-beta dehydrogenase 4)
- RAC2 (Rac family small GTPase 2)
- CAPG (capping actin protein, gelsolin like)
- DBI (diazepam binding inhibitor, acyl-CoA binding protein)
- ST6GAL1 (ST6 beta-galactoside alpha-2,6-sialyltransferase 1)
- ABCA7 (ATP binding cassette subfamily A member 7)
- RUBCNL (rubicon like autophagy enhancer)
- PTK2 (protein tyrosine kinase 2)
- GOLM1 (golgi membrane protein 1)
- ALDH1A3 (aldehyde dehydrogenase 1 family member A3)
- SEL1L3 (SEL1L family member 3)
- GPM6A (glycoprotein M6A)
- EEF1A2 (eukaryotic translation elongation factor 1 alpha 2)
- LPCAT1 (lysophosphatidylcholine acyltransferase 1)
- CSTA (cystatin A)
- BBLN (bublin coiled coil protein)
- DPYSL2 (dihydropyrimidinase like 2)
- PRKCB (protein kinase C beta)
- REEP1 (receptor accessory protein 1)
- CCDC92 (coiled-coil domain containing 92)
- WIF1 (Wnt inhibitory factor 1)
- PNMA2 (PNMA family member 2)
- CETN2 (centrin 2)
- COTL1 (coactosin like F-actin binding protein 1)
- NOS3 (nitric oxide synthase 3)
- ALOX5AP (arachidonate 5-lipoxygenase activating protein)
- AK4 (adenylate kinase 4)
- CHRDL1 (chordin like 1)
- NDNF (neuron derived neurotrophic factor)
- DOK5 (docking protein 5)
- TSPAN31 (tetraspanin 31)
- CDK5RAP3 (CDK5 regulatory subunit associated protein 3)
- IGFBP2 (insulin like growth factor binding protein 2)
- PDZK1IP1 (PDZK1 interacting protein 1)
- EIF1AY (eukaryotic translation initiation factor 1A Y-linked)
- ALDH3A2 (aldehyde dehydrogenase 3 family member A2)
- FXYD1 (FXYD domain containing ion transport regulator 1)
- BLNK (B cell linker)
- IDO1 (indoleamine 2,3-dioxygenase 1)
- LIMCH1 (LIM and calponin homology domains 1)
- PLBD1 (phospholipase B domain containing 1)

Down-regulated or lower (78):
ADO APOLD1 AREG AURKA AUTS2 BAG5 BAMBI BTBD3 CALML5 CDC25A CDCA4 CDKN1B CEBPZ CLDN4 COL15A1 COL1A1 DDIT4 DNAJB1 EIF4A1 F2RL1 FASTKD5 GJA1 GTPBP4 HES1 HSPA2
ID1 ID2 IDI1 IER3 ISG20L2 JAG1 JUN JUNB KHDC4 KRT14 KRT23 KRT5 MAFF MAPK1IP1L MAT2A MCL1 MYC NET1 NFKBIA NGDN NOP56 NOTCH2NLA NR2F6 NR4A2 NRIP1
NUP62 NXT1 PER2 POSTN PPIF RELB RPP38 SAP30 SDC4 SIK1 SMAD7 SNAI2 SNAP25 SORL1 TBP TBX3 TFAP2C TGFBR2 TGIF1 TIPARP TJP2 TNFRSF21 TPBG TUBB6 WEE1
ZFP36L2 ZMIZ1 ZNF165

Gene set: LJP005 SKBR3 3H-CGP-60474-10
